Organism: Homo sapiens
Source: Enrichr library Proteomics Drug Atlas 2023
Set type: proteins whose abundance changes after treatment with a compound
Resource: https://www.nature.com/articles/s41587-022-01539-0

Up-regulated or higher (147):
ABHD2 ADCY9 AHR AKR1C3 ALS2CL AMACR AMOT ARHGEF10L ARHGEF28 ASAP3 ATXN1L AURKAIP1 AURKB AXL AZI2 BCDIN3D BDNF CCDC102A CCDC14 CCNB1 CENPE CENPL CEP55 CFAP410 CHCHD1
CHD6 CHST12 CHTF8 CLK2 COL17A1 CRADD DCAF12 DEPDC7 DIXDC1 DTX3L DXO DZIP3 EEPD1 EPB41L4B EPB41L5 FAM133A FAM13A FAM193A FAM76A FAU FBXL8 FNIP1 FOXJ3 FOXRED2 GATD1
GTF2IRD1 H1-2 H1-5 HSPBAP1 IFFO1 IFT54 KCTD20 KDM2B KLHDC2 KLHL18 KLHL22 LANCL3 LIMK2 LMCD1 LZTS1 MANEAL MAPKAPK5 MARF1 METTL17 MIIP MIMS2 MIS18BP1 MRFAP1 MTFR2 NFYB
NOVA2 NPHP4 NXT2 OGG1 PCLAF PCNX3 PHLPP2 PIMREG PLEKHJ1 POC1A POLE3 POLR1D PRRX2 PSIP1 PTPRB PUM1 PXMP2 PXYLP1 R3HCC1L RAPGEF1 RBAK RCAN1 RCBTB1 RELB RFLNB
RFWD3 RGN RGS12 RHOBTB3 RNF138 RNF146 RPGRIP1L RPL26L1 RPP21 RWDD1 SAT2 SATB1 SEMA4B SENP5 SENP6 SGMS1 SGSH SNX29 SP100 TAF9B TCF7 TEDC2 TEPSIN TFAP4 THEM4
TICRR TIFA TINF2 TMPO TNKS TPST2 TSTD2 TTC39A TTC39B TYRO3 UCHL5 UPP1 UROS VMA22 YIPF4 ZC3H10 ZCCHC17 ZIC2 ZKSCAN4 ZNF410 ZNF791 ZUP1

Down-regulated or lower (148):
SESN2, ZNF777, NEBL, ADGRF1, RNF149, ATP9A, ALDH1A3, SCYL3, SCRN2, ZNF100, DHRSX, NR1D2, LRRC49, ALKBH4, UBE2E2, PGBD1, GCAT, RAC3, DMWD, ALDH1A2, TTC7B, QTGAL, F8A1, PPM1H, ZSCAN5A,
KBTBD8, RAD51B, IGFN1, PDGFRL, MFSD6, NFE2L1, WDR83, BPTF, PTOV1, APOE, ANAPC11, FAM110C, SASH1, ACTN4, BDH2, ATG4A, TLE1, MINDY4, TSC22D2, VTN, PTRHD1, NECTIN2, TMEM129, PNPLA2, LTBP4,
LTBP3, FAM3A, FGFR1, ANKRD22, MIS12, CCDC66, PLIN2, E2F2, GDF15, COL7A1, FHIT, AZGP1, VWDE, PRKRIP1, VSIR, ATL1, IGFBP6, CA8, IFRD1, CDC37L1, TBC1D25, BORA, KIAA1958, DIPK1A, TCP11L2,
PCTP, ABL2, RAP2B, MYH15, KLK6, PIP, KMT2B, VPS37C, CIC, CASP4, TMC4, FBXO46, PIGW, CCNY, TRIAP1, CLGN, UNC13A, FRK, APOBEC3G, FUT1, CCDC57, BCL9, NDUFA3, TLL2, ALDH3B1,
SPRTN, PCBD2, DNAH1, MEGF8, FTL, SPSB3, ADARB1, TECPR1, PDE5A, ABHD3, ELK1, FMNL1, YAP1, CDR2L, EPS8L1, SYK, LRFN1, LMBRD1, TRMT112, SBSN, RNF7, RELCH, KDELR1, CD82, RGL3,
ASXL2, MGMT, MYO1G, TRABD, ARL16, PPP1R14B, ICOSLG, ERC2, HBA1, SIAH1, TMSB10, KLHL5, METTL9, EWSR1, FAM171A2, TMOD2, MAPK12, ADIRF, IGFBP3, SDHAF4, ALDH1A1, TMEM184C, TIMM8A

Gene list: a-Naphthoflavone
